Gene list: CPC019 VCAP 24H-BRD-K49010888-10.0
Species: Homo sapiens
Database: Enrichr library LINCS L1000 Chem Pert
Set type: genes differentially expressed after treatment with a drug or compound
Resource: https://clue.io/

Up-regulated or higher (139):
- ACTB (actin beta)
- ADAMTS7 (ADAM metallopeptidase with thrombospondin type 1 motif 7)
- ADCY9 (adenylate cyclase 9)
- ADCYAP1 (adenylate cyclase activating polypeptide 1)
- ADH5 (alcohol dehydrogenase 5 (class III), chi polypeptide)
- AK2 (adenylate kinase 2)
- AKT1 (AKT serine/threonine kinase 1)
- ALDH2 (aldehyde dehydrogenase 2 family member)
- ANK1 (ankyrin 1)
- ANKRA2 (ankyrin repeat family A member 2)
- ANXA2P1 (annexin A2 pseudogene 1)
- AOX1 (aldehyde oxidase 1)
- AP3S2 (adaptor related protein complex 3 subunit sigma 2)
- APBB2 (amyloid beta precursor protein binding family B member 2)
- APIP (APAF1 interacting protein)
- APOE (apolipoprotein E)
- ARHGAP12 (Rho GTPase activating protein 12)
- ARHGAP22 (Rho GTPase activating protein 22)
- ARHGAP32 (Rho GTPase activating protein 32)
- ARHGAP33 (Rho GTPase activating protein 33)
- ARHGEF3 (Rho guanine nucleotide exchange factor 3)
- ARID5B (AT-rich interaction domain 5B)
- ARPC2 (actin related protein 2/3 complex subunit 2)
- ASB4 (ankyrin repeat and SOCS box containing 4)
- ASIC2 (acid sensing ion channel subunit 2)
- ASPN (asporin)
- ATN1 (atrophin 1)
- ATP2B1 (ATPase plasma membrane Ca2+ transporting 1)
- ATP5MJ (ATP synthase membrane subunit j)
- BABAM2 (BRISC and BRCA1 A complex member 2)
- BAX (BCL2 associated X, apoptosis regulator)
- BCAP29 (B cell receptor associated protein 29)
- BMP1 (bone morphogenetic protein 1)
- C5 (complement C5)
- CACNA1I (calcium voltage-gated channel subunit alpha1 I)
- CALU (calumenin)
- CAPN10 (calpain 10)
- CAPRIN1 (cell cycle associated protein 1)
- CASKIN2 (CASK interacting protein 2)
- CASP6 (caspase 6)
- CCDC144A (coiled-coil domain containing 144A)
- CCKAR (cholecystokinin A receptor)
- CCNA2 (cyclin A2)
- CDHR1 (cadherin related family member 1)
- CDKN2D (cyclin dependent kinase inhibitor 2D)
- CEP72 (centrosomal protein 72)
- CEP85 (centrosomal protein 85)
- CFH (complement factor H)
- CGGBP1 (CGG triplet repeat binding protein 1)
- CHRM5 (cholinergic receptor muscarinic 5)
- CLEC7A (C-type lectin domain containing 7A)
- CLN3 (CLN3 lysosomal/endosomal transmembrane protein, battenin)
- CLN5 (CLN5 lysosomal BMP synthase)
- COCH (cochlin)
- CREB1 (cAMP responsive element binding protein 1)
- CREBBP (CREB binding lysine acetyltransferase)
- CTF1 (cardiotrophin 1)
- CYP2R1 (cytochrome P450 family 2 subfamily R member 1)
- CYP4F11 (cytochrome P450 family 4 subfamily F member 11)
- DACT1 (dishevelled binding antagonist of beta catenin 1)
- DEFB1 (defensin beta 1)
- DLGAP2 (DLG associated protein 2)
- DNAH6 (dynein axonemal heavy chain 6)
- DOCK6 (dedicator of cytokinesis 6)
- ECHS1 (enoyl-CoA hydratase, short chain 1)
- EFCAB11 (EF-hand calcium binding domain 11)
- EHD1 (EH domain containing 1)
- EIF1AX (eukaryotic translation initiation factor 1A X-linked)
- EIF5A (eukaryotic translation initiation factor 5A)
- ENTREP3 (endosomal transmembrane epsin interactor 3)
- EP300 (EP300 lysine acetyltransferase)
- EPAS1 (endothelial PAS domain protein 1)
- ERLIN1 (ER lipid raft associated 1)
- ESYT1 (extended synaptotagmin 1)
- ETAA1 (ETAA1 activator of ATR kinase)
- EXOG (exo/endonuclease G)
- EZH1 (enhancer of zeste 1 polycomb repressive complex 2 subunit)
- FAM168B (family with sequence similarity 168 member B)
- FNDC4 (fibronectin type III domain containing 4)
- GAR1 (GAR1 ribonucleoprotein)
- GBE1 (1,4-alpha-glucan branching enzyme 1)
- GCAT (glycine C-acetyltransferase)
- GOLGA1 (golgin A1)
- GOLGA2 (golgin A2)
- GPC1 (glypican 1)
- GPER1 (G protein-coupled estrogen receptor 1)
- GPRASP3 (G protein-coupled receptor associated sorting protein family member 3)
- GRID2 (glutamate ionotropic receptor delta type subunit 2)
- GRIK1 (glutamate ionotropic receptor kainate type subunit 1)
- GRM5 (glutamate metabotropic receptor 5)
- GULP1 (GULP PTB domain containing engulfment adaptor 1)
- GYPA (glycophorin A (MNS blood group))
- HBB (hemoglobin subunit beta)
- HLA-C (major histocompatibility complex, class I, C)
- HLA-DRA (major histocompatibility complex, class II, DR alpha)
- HOXB8 (homeobox B8)
- HSD17B11 (hydroxysteroid 17-beta dehydrogenase 11)
- IL6ST (interleukin 6 cytokine family signal transducer)
- IPO9 (importin 9)
- IQGAP1 (IQ motif containing GTPase activating protein 1)
- ITSN2 (intersectin 2)
- JUN (Jun proto-oncogene, AP-1 transcription factor subunit)
- KAT7 (lysine acetyltransferase 7)
- LIMCH1 (LIM and calponin homology domains 1)
- MELK (maternal embryonic leucine zipper kinase)
- MEST (mesoderm specific transcript)
- MLLT11 (MLLT11 transcription factor 7 cofactor)
- MRPL12 (mitochondrial ribosomal protein L12)
- MTMR7 (myotubularin related protein 7)
- PDLIM1 (PDZ and LIM domain 1)
- PKP3 (plakophilin 3)
- PLEC (plectin)
- PLS1 (plastin 1)
- PLXNA1 (plexin A1)
- PPARG (peroxisome proliferator activated receptor gamma)
- PPIL2 (peptidylprolyl isomerase like 2)
- PPP1R14B (protein phosphatase 1 regulatory inhibitor subunit 14B)
- PPP2R5B (protein phosphatase 2 regulatory subunit B'beta)
- PRKAG2 (protein kinase AMP-activated non-catalytic subunit gamma 2)
- PRY (PTPN13 like Y-linked)
- PTBP2 (polypyrimidine tract binding protein 2)
- RBM15B (RNA binding motif protein 15B)
- RENBP (renin binding protein)
- RETREG2 (reticulophagy regulator family member 2)
- RGS5 (regulator of G protein signaling 5)
- RNASEH2A (ribonuclease H2 subunit A)
- RPL18 (ribosomal protein L18)
- RREB1 (ras responsive element binding protein 1)
- SERPINB13 (serpin family B member 13)
- SKIC2 (SKI2 subunit of superkiller complex)
- SPAG7 (sperm associated antigen 7)
- SPINK2 (serine peptidase inhibitor Kazal type 2)
- STX1A (syntaxin 1A)
- SYNGR3 (synaptogyrin 3)
- TBC1D9 (TBC1 domain family member 9)
- TMCO1 (transmembrane and coiled-coil domains 1)
- TMEM97 (transmembrane protein 97)
- TRIM13 (tripartite motif containing 13)
- XK (X-linked Kx blood group antigen, Kell and VPS13A binding protein)

Down-regulated or lower (88):
ACSL5, ADGRE3, AKAP9, AMD1, AMH, ANKRD36BP2, APBA2, ARID4A, ARL1, ARL6IP1, ASIC1, ATM, ATP2A3, ATP6V1D, BCAR3, BMP1, BSPRY, C19orf53, C6orf62, CABIN1, CAPN2, CASP3, CD14, CDH4, CDKN1A,
CDS1, CHD9, CLIC3, CMA1, CNOT4, COPB2, COPS5, CSRNP2, CTTN, DCTN1, DDX5, DEPP1, DPP6, EED, EFCAB14, EID1, EIF1, EVA1B, FBXO11, FGF18, FGF2, FGFR2, FLJ11292, FN1, FNBP1L,
FZD7, GABPB1, GFRA4, GPATCH2, GRAMD4, GUCY1A2, H2AC11, H2AC6, HLA-DRA, HNRNPL, IKBKB, IRF5, KYAT3, MAPRE3, MYBL2, MYL9, NIBAN1, NR4A2, PAFAH1B3, PAGR1, PIP4K2B, PRKACA, PTMA, RFX5, RMDN3,
SESN1, SHB, SLC25A46, SLF2, SMNDC1, SRC, TBC1D16, TGFBR2, TIMM17B, TPD52L2, TUBB6, UBE3B, UBE3C
